Organism: Homo sapiens
Source: Enrichr library Disease Perturbations from GEO
Set type: genes differentially expressed in disease samples or models against controls
Resource: http://www.ncbi.nlm.nih.gov/geo/

Up-regulated or higher (254):
ABHD17A, ACTG1, ADAR, ADD3, ADGRG1, AHNAK, ANKRD11, ANKRD36B, AP3M2, ARHGAP15, ARHGAP25, ARHGEF3, ARID5B, ARL4C, ARPC2, ATP5MG, ATP6V1G1, ATP8B1, B2M, BIRC3, BLOC1S5, BOLA2, BTF3, BTN3A1, C9orf78,
CAB39, CALM2, CAPN2, CCL5, CD2, CD3D, CD3G, CD52, CD53, CD69, CD8A, CEBPZ, CELF2, CHCHD2, CLEC2B, COX7A2, COXFA4, CRBN, CRELD2, CRIP1, CSDE1, CST7, CX3CR1, CXCR4, CYAT1,
CYBA, CYCS, CYFIP2, CYRIB, DDX39A, DENND10, DMTF1, DOCK2, DUS1L, DUSP5, DYNLT1, EEF1D, EEF2, EIF1, ELF1, EMP3, ERAP2, F8A1, FAM111A, FAM117A, FAM13A, FAS, FBXW7, FKBP11, FLNA,
FNBP1, FNBP4, FOLR1, GATA3, GBP1, GLRX, GOLGA8H, GPR171, GZMA, GZMB, GZMH, GZMK, GZMM, HBA1, HBB, HBG2, HECA, HERPUD1, HINT1, HLA-G, HLA-J, HMGB1, HMGB2, HMGN4, HNRNPA1P10,
HOPX, HSPA5, HUWE1, ICAM3, IER2, IFITM1, IGHA2, IGHV4-59, IGK, IGKC, IGKV1OR2-108, IGKV3D-15, IGL, IGLC7, IGLL3P, IGLV1-44, IGLV2-23, IL10RA, IMPA1, IRF1, ISCU, ITGB1, ITGB7, ITK, JTB,
JUNB, KCMF1, KDM7A, KLF2, LDHB, LOC100505584, LOC100508591, LOC652493, LRRFIP1, LTB, MAL, MATR3, MLIP, MS4A1, MT1E, MT1F, MT1G, MT1H, MT1HL1, MT1X, MT2A, MTCH1, MYCBP2, MYL12B, MYLIP,
NACA4P, NDUFS6, NDUFV2, NEDD8, NFKBIA, NKG7, NKTR, OPTN, PABPC3, PARP12, PHIP, PI4KAP1, PIEZO1, PIK3R1, PIM1, PLAAT4, PNRC2, PPIA, PRF1, PRKCQ, PSMA6, PSMB10, PSMB4, PSMB6, PSMB8,
PSMB9, PSME2, PSMG2, PTGER2, PTMA, PTPN4, PVRIG, RASGRP1, RETN, RNASET2, RNF139, RORA, RPL13, RPL13A, RPL17, RPL23A, RPL24, RPL26, RPL27A, RPL36A, RPL36AL, RPL41, RPL5, RPLP0, RPLP0P6,
RPS19, RPS2, RPS26, RPS27L, RPS3A, RPS4X, RPS7, RPSA, RSRC2, RUNX3, S100A4, SAMHD1, SCAF11, SEL1L3, SELENOT, SEPTIN7, SH3YL1, SLC30A1, SNRPB2, STAT1, STAT4, SUB1, SYNE2, SYNE3, TCF7,
TIAM1, TMA7, TMEM123, TMEM204, TMSB10, TMSB4X, TNFAIP3, TOB1, TPT1, TRAC, TRADD, TRAF5, TRBC1, TRIM22, TUBA1A, UFC1, UQCR10, UQCR11, UXT, VAPA, VOPP1, WDR83OS, XIST, YWHAB, YWHAQ,
ZBTB38, ZFP36L2, ZNF160, ZNF611

Down-regulated or lower (346):
ACSL1, ACTN1, ADA2, ADPGK, AHSA1, AHSP, AIF1, ALDOA, ALOX5AP, AMPD2, ANKZF1, ANP32B, ANPEP, APLP2, ARL6IP4, ARPC1B, ARPC5, ARRB2, ATF3, ATP1B3, ATP6V0E2, ATP6V1F, AZU1, BAG6, BASP1,
BCL2A1, BIRC2, BLVRB, C5AR1, CA1, CA2, CAP1, CAT, CCL14, CCL3, CCL4, CCND3, CCNH, CCNI, CCNL1, CCR7, CD14, CD27, CD302, CD37, CD3E, CD48, CD74, CD83, CD93,
CDC25B, CDK5RAP3, CDKN1A, CEBPB, CEBPD, CFP, CHD3, CHMP7, CIB1, CLC, CNBP, CNPY3, CORO1A, COX4I1, CPVL, CRLF3, CS, CSF2RB, CSF3R, CSK, CST3, CSTA, CTSG, CTSL, CTSS,
CXCL1, CXCL12, CXCL2, CXCL8, DDX3Y, DDX47, DEFA3, DEFA4, DENND2D, DGKA, DGKD, DIABLO, DNAJC7, DNASE1L3, DPEP2, EEF1A1, EEF1G, EEIG1, EHD1, EIF3CL, EIF3H, EIF3K, EIF4A1, EIF4A3, ELANE,
EPB42, ESYT1, F13A1, FABP4, FBL, FCER1G, FCGR3A, FCGR3B, FCGRT, FCMR, FCN1, FGR, FIS1, FMNL1, FOS, FOSB, FPR1, FSTL1, FTH1, FTH1P5, G0S2, GABARAPL3, GADD45B, GAPDH, GLRX5,
GNAS, GNG11, GNG5, GOLGA8B, GPRASP1, GRN, GSTO1, GYPC, H1-0, H2AC19, H2AC6, H3-3B, H3P6, HBD, HCAR3, HCK, HCLS1, HLA-A, HLA-B, HLA-C, HLA-DMA, HLA-DMB, HLA-DQA1, HLA-DRA, HLA-DRB1,
HLA-DRB5, HLA-E, HLA-F, HMBS, HMGN2, HSP90AB1, IER3, IFI30, IFITM2, IFITM3, IFNGR1, IL16, IL18RAP, IL1B, IRS2, ITGA5, ITGAX, ITGB2, IVNS1ABP, JMJD6, KDM5D, KLF4, KLHL3, KLRB1, KLRC1,
KLRK1, LAPTM5, LCK, LCP1, LCP2, LDLRAP1, LGALS2, LGALS3, LIMD2, LIPA, LMO2, LOC728392, LPCAT1, LRRN3, LSP1, LST1, LTA4H, LY86, LYN, LYZ, MAFB, MAFF, MAML1, MAN2B1, MAP2K1,
METTL17, MMD, MNDA, MPO, MS4A6A, MZT2A, NACA, NAMPT, NAP1L4, NBPF10, NBPF15, NCF2, NCOA4, NDUFA1, NDUFA13, NFIL3, NINJ1, NLRP1, NOP10, NPIPA1, NPIPB5, NPM1, NRDC, NRGN, OS9,
OXA1L, PABPC1, PARP1, PCBP1, PDCD6IP, PDE4B, PER1, PF4, PFKFB3, PGGHG, PGK1, PIK3IP1, PKD1P1, PLAUR, PLBD1, PLXNB2, PNP, PNRC1, POLR1D, PPBP, PPIF, PPP1R15A, PPP2CA, PRG2, PRKX,
PTDSS1, PTGS2, PTPN6, PTPRE, PUF60, R3HDM2, RAB5IF, RAC1, RBM38, RGCC, RGS2, RNASE2, RNASE3, RNF138, RPL12, RPL15, RPL22, RPL3, RPL35A, RPL36, RPL37A, RPL39, RPL4, RPS14, RPS16,
RPS17, RPS20, RPS4Y1, RPS9, S100A12, S100A8, S100A9, S100P, SAT1, SELL, SERPINA1, SGK1, SH2B3, SH3BGRL3, SLA, SLC25A6, SLC35E2B, SLC38A2, SLC4A1, SLC7A7, SMAD7, SNRPB, SPG7, SPOCK2, SRSF1,
SRSF2, SRSF6, ST3GAL1, STX4, SYNRG, TAGLN2, TALDO1, TFRC, TGFBI, TGFBR2, THEMIS2, TIMP1, TKT, TLR2, TMEM176B, TNF, TNS3, TRAJ17, TRAP1, TREM1, TRGC2, TRIB1, TRMT5, TSPYL2, TTC19,
TUBA1B, TUBA1C, TUBA4A, TUBB, TUBB4B, TYROBP, USP11, VAT1, VCAN, VDAC2, VIM, VIPR1, VPS28, WDR6, XPO6, YBX1, YPEL5, ZDHHC7, ZFAND5, ZFP36, ZNF331

Gene list: Aplastic anaemia C0002874 human GSE3807 sample 424
Study: GSE3807
